# Fumaric acid_NCI-H596

Organism: Homo sapiens
Source: Harmonizome dataset Tahoe Therapeutics Tahoe 100M Perturbation Atlas
Set type: drug perturbation
Association: gene-drug perturbation associations by differential expression of gene following drug perturbation
Measurement: gene expression by RNA-seq

Fumaric acid perturbation in NCI-H596 cell line (Tahoe Therapeutics)

Increased expression (100):
NAMPT, PLEC, RAD51B, PITPNC1, FMN1, LPP, GBE1, SEPTIN9, PRELID2, HNRNPA1, FNIP1, SLC25A37, HSP90B1, COPA, DNAJC5, DYNC1H1, CDC73, INSIG2, SLC35F3, NDRG1, DDX1, PTPRJ, PRKDC, DSTN, EEF2,
ESYT2, P4HB, YBX1, ANKRD11, CTNNA3, FAM13A, MAP4K4, AGAP1, PRRC2C, FTH1, TJP1, VGF, ABI1, PPP2R2A, TPR, RBM39, PGK1, NRG1, HSPD1, CDH11, MAPK8, SMG1, SCD, AKAP12, MAGI2,
TPM4, SBF2, BAIAP2L1, NCOR2, TXNRD1, TBC1D22A, FHIP1A, ELL2, NCOA3, KDM2A, KIZ, TOP1, SLC38A2, COG5, FBXO11, ERC2, PAN3, ARFGEF2, TAX1BP1, USP34, ARHGAP29, CMIP, GPRC5A, SUB1, GSK3B,
PSD3, SLC2A3, ROCK1, P3H2, LAMA4, RPL23, MBNL1, ITPR2, HIF1A, ETNK1, PDPK1, SLTM, DOCK4, REV3L, RPL37, TRA2A, ZNF148, EFNA5, KTN1, FN1, IMMP2L, TMEM39A, MMAB, CTNND1, NCKAP1

Decreased expression (100):
- GAPDH (glyceraldehyde-3-phosphate dehydrogenase)
- VIM (vimentin)
- NKD1 (NKD inhibitor of Wnt signaling pathway 1)
- LRP1B (LDL receptor related protein 1B)
- PDE4D (phosphodiesterase 4D)
- EXT1 (exostosin glycosyltransferase 1)
- IFIT2 (interferon induced protein with tetratricopeptide repeats 2)
- RPLP0 (ribosomal protein lateral stalk subunit P0)
- TPT1 (tumor protein, translationally-controlled 1)
- PABPC1 (poly(A) binding protein cytoplasmic 1)
- PTMA (prothymosin alpha)
- JMJD1C (jumonji domain containing 1C)
- RPLP1 (ribosomal protein lateral stalk subunit P1)
- NF1 (neurofibromin 1)
- CALM2 (calmodulin 2)
- RPS8 (ribosomal protein S8)
- RPL35A (ribosomal protein L35a)
- RPS16 (ribosomal protein S16)
- VCL (vinculin)
- RPL11 (ribosomal protein L11)
- NFAT5 (nuclear factor of activated T cells 5)
- DCBLD2 (discoidin, CUB and LCCL domain containing 2)
- MYO1E (myosin IE)
- TMSB10 (thymosin beta 10)
- ERRFI1 (ERBB receptor feedback inhibitor 1)
- PPP3CA (protein phosphatase 3 catalytic subunit alpha)
- EIF1 (eukaryotic translation initiation factor 1)
- MAML3 (mastermind like transcriptional coactivator 3)
- RPL12 (ribosomal protein L12)
- SGIP1 (SH3GL interacting endocytic adaptor 1)
- MED13L (mediator complex subunit 13L)
- HERC4 (HECT and RLD domain containing E3 ubiquitin protein ligase 4)
- MAML2 (mastermind like transcriptional coactivator 2)
- NSMCE2 (NSE2 SUMO ligase component of SMC5/6 complex)
- EGFR (epidermal growth factor receptor)
- ZSWIM6 (zinc finger SWIM-type containing 6)
- ITGB1 (integrin subunit beta 1)
- HSPA5 (heat shock protein family A (Hsp70) member 5)
- KAT6B (lysine acetyltransferase 6B)
- EIF4G2 (eukaryotic translation initiation factor 4 gamma 2)
- CDH13 (cadherin 13)
- ADARB2 (adenosine deaminase RNA specific B2 (inactive))
- ZBTB20 (zinc finger and BTB domain containing 20)
- KDELR2 (KDEL endoplasmic reticulum protein retention receptor 2)
- PRKCA (protein kinase C alpha)
- CXCL8 (C-X-C motif chemokine ligand 8)
- GMDS (GDP-mannose 4,6-dehydratase)
- RPLP2 (ribosomal protein lateral stalk subunit P2)
- RTN4 (reticulon 4)
- ASPH (aspartate beta-hydroxylase)
- NIPBL (NIPBL cohesin loading factor)
- RIGI (RNA sensor RIG-I)
- UBR5 (ubiquitin protein ligase E3 component n-recognin 5)
- SRGAP1 (SLIT-ROBO Rho GTPase activating protein 1)
- MYCBP2 (MYC binding protein 2)
- TBL1XR1 (TBL1X/Y related 1)
- RABGEF1 (RAB guanine nucleotide exchange factor 1)
- PARD3 (par-3 family cell polarity regulator)
- RPS23 (ribosomal protein S23)
- RPS27A (ribosomal protein S27a)
- VMP1 (vacuole membrane protein 1)
- TAS2R14 (taste 2 receptor member 14)
- PTPRM (protein tyrosine phosphatase receptor type M)
- ATXN1 (ataxin 1)
- BPTF (bromodomain PHD finger transcription factor)
- GPC6 (glypican 6)
- GNAS (GNAS complex locus)
- WSB1 (WD repeat and SOCS box containing 1)
- TRIO (trio Rho guanine nucleotide exchange factor)
- ANO6 (anoctamin 6)
- HMGA2 (high mobility group AT-hook 2)
- FNDC3A (fibronectin type III domain containing 3A)
- ZCCHC7 (zinc finger CCHC-type containing 7)
- HNRNPH1 (heterogeneous nuclear ribonucleoprotein H1)
- MT2A (metallothionein 2A)
- HSP90AB1 (heat shock protein 90 alpha family class B member 1)
- SNX9 (sorting nexin 9)
- PUM2 (pumilio RNA binding family member 2)
- RACK1 (receptor for activated C kinase 1)
- CPEB4 (cytoplasmic polyadenylation element binding protein 4)
- ROBO1 (roundabout guidance receptor 1)
- PLOD2 (procollagen-lysine,2-oxoglutarate 5-dioxygenase 2)
- ARIH1 (ariadne RBR E3 ubiquitin protein ligase 1)
- RPS13 (ribosomal protein S13)
- RPS6 (ribosomal protein S6)
- RBM25 (RNA binding motif protein 25)
- SOD2 (superoxide dismutase 2)
- PEG10 (paternally expressed 10)
- RERE (arginine-glutamic acid dipeptide repeats)
- PATJ (PATJ crumbs cell polarity complex component)
- FNDC3B (fibronectin type III domain containing 3B)
- RORA (RAR related orphan receptor A)
- ASAP1 (ArfGAP with SH3 domain, ankyrin repeat and PH domain 1)
- DTNA (dystrobrevin alpha)
- ROBO2 (roundabout guidance receptor 2)
- RPS24 (ribosomal protein S24)
- NAV2 (neuron navigator 2)
- PTPN12 (protein tyrosine phosphatase non-receptor type 12)
- ZNF207 (zinc finger protein 207)
- ANKRD17 (ankyrin repeat domain 17)
